LJP005 SKBR3 3H-crizotinib-10
Homo sapiens, Enrichr library LINCS L1000 Chem Pert

Set type: genes differentially expressed after treatment with a drug or compound
Resource: https://clue.io/

Up-regulated or higher (46):
ADAMTS1, AKR1B10, BHLHE40, BNC2, CD69, CFI, CLEC2B, CXCL1, CXCL2, CXCL3, CXCL5, CXCL8, DUSP2, ENPP2, FKBP1B, FOSB, GJA1, GPRC5B, HLA-DQA1, HMGCS1, HSPB8, ICAM1, IGFBP2, INSIG1, KCNE4,
LDLR, LOC100505650, LRRC17, MMP9, NAV3, NFKBIA, PDGFD, PLS3, RNASE1, SCGB2A2, SLC25A14, SPON1, SPP1, SRPX, TICAM1, TIPARP, TMEM176A, TNFAIP3, TUSC3, VCAM1, WWTR1

Down-regulated or lower (42):
ID2, GAD1, CD9, TACC2, MAT2A, NCOA3, DKK1, TFPI, AQP3, LUM, CCNB1, UCP2, ID1, KRT7, CCN2, L1CAM, MSMB, TF, EED, CD44, PSCA, CEP57, DHRS2, FDX1, ANXA3,
EPB41L4B, HES1, SORL1, SLC38A1, TRIM14, CSRP2, HLA-DQA1, NPY, MT1HL1, S100A7, BASP1, H4C3, CSNK1E, VAMP8, GALNT3, NDC80, PDE8B
